Organism: Homo sapiens
Source: Enrichr library LINCS L1000 Chem Pert
Set type: genes differentially expressed after treatment with a drug or compound
Resource: https://clue.io/

Up-regulated or higher (28):
- NTRK2 (neurotrophic receptor tyrosine kinase 2)
- PDE4DIP (phosphodiesterase 4D interacting protein)
- PSME2 (proteasome activator subunit 2)
- QKI (QKI, KH domain containing RNA binding)
- IDS (iduronate 2-sulfatase)
- LEF1 (lymphoid enhancer binding factor 1)
- AP1M2 (adaptor related protein complex 1 subunit mu 2)
- TFDP1 (transcription factor Dp-1)
- EGFR (epidermal growth factor receptor)
- PTPRJ (protein tyrosine phosphatase receptor type J)
- KIF18B (kinesin family member 18B)
- ITCH (itchy E3 ubiquitin protein ligase)
- OR7C1 (olfactory receptor family 7 subfamily C member 1)
- MST1R (macrophage stimulating 1 receptor)
- LAX1 (lymphocyte transmembrane adaptor 1)
- CAPN10 (calpain 10)
- KIF5B (kinesin family member 5B)
- CREB3L1 (cAMP responsive element binding protein 3 like 1)
- ALDH9A1 (aldehyde dehydrogenase 9 family member A1)
- ITM2B (integral membrane protein 2B)
- AHCYL2 (adenosylhomocysteinase like 2)
- DAXX (death domain associated protein)
- ITGB5 (integrin subunit beta 5)
- PRUNE1 (prune exopolyphosphatase 1)
- ATP6V0A1 (ATPase H+ transporting V0 subunit a1)
- ATG9A (autophagy related 9A)
- CD84 (CD84 molecule)
- CD47 (CD47 molecule)

Down-regulated or lower (45):
PTK2B, NPBWR2, BAHD1, BIN3, CENPC, ANKRD12, BNC2, CDK10, ICAM3, EPS8L2, DNAH3, HDAC6, CD81, ITGA5, CCHCR1, CTTN, AGGF1, ALMS1, ABHD5, ALX3, AOX1, CYP4F11, CA4, SPAG7, AAK1,
ZNF821, PMP22, ACOT7, AQP4, ANO10, CLN3, CCDC93, ADGRB1, ECEL1, AKR1C1, SMNDC1, CREBBP, MTMR7, DSG2, CPNE6, EP300, EML3, EPS8, NRG1, ITGA6

Gene list: CPC006 SW948 6H-BRD-K54256913-10.0
